Gene list: Pol Slowdown Alpha-Amanitin Drb GSE153303 2
Species: Homo sapiens
Database: Enrichr library RNAseq Automatic GEO Signatures Human
Study: GSE153303
Set type: genes differentially expressed between conditions of a GEO RNA-seq study

Up-regulated or higher (250):
SRR, ZFP91-CNTF, PLXNB2, GUCA1B, DNAJC5, ZNF425, C22orf23, UBE4A, CFAP70, ACTA2, TBX19, AC010547.9, SLC6A6, CLDN16, ZSWIM9, ICOSLG, RP11-611O2.3, LEFTY1, SAT1, UCN, TENM4, FBXW9, IQANK1, ZNF808, BICRAL,
XPNPEP3, MCOLN1, MTND1P23, ZDHHC18, SPEN, PDLIM1P4, TMEM120B, CD177, LCLAT1, KPNA6, BAZ2A, KLRA1P, GPRC5A, ZNF789, C12orf76, KANK3, KICS2, SAMD4A, POM121, ABC7-42404400C24.1, SRRM2, SULF2, KLHL29, COL11A2, ACER2,
DNAI3, FEM1A, ZNF268, MINAR1, FAM86HP, STK35, CAPS, FBXW8, RP11-644F5.10, AL589743.1, TBC1D2, CLCN7, LRRC47, TMEM184B, SUPT5H, SEC24B, TERT, ZNF587, PIP5KL1, RAP2B, ZNF623, UBFD1, KLHL35, TNXB, CYP27A1,
DNAI4, WDR83, RELA, ALS2CL, GATAD2B, SURF1, C15orf40, GAA, WDR81, DPYSL4, ATP6V0A1, C16orf46, TP53INP1, ZDHHC8, RP11-315D16.2, LIMD1, ZNF416, MAP1S, PPARD, BRD4, ANXA4, GOLGA3, REXO1, CELF1, PLEC,
ZBTB4, FBXW5, TNFRSF10A, ZNF554, MAN2B1, SF3B4, ZNF319, GATA2, RP11-514P8.6, CRIM1, BEND3P1, PHLDA3, MT-ND2, RABL2A, CHPF2, SRGAP3, ZNF550, GPX3, CENATAC, MT-ND1, CDKL3, RHBDF1, SCRIB, ZNF8, FOXK1,
SCAP, GPATCH2L, RBM15, BRD2, ZRSR2P1, KCNQ5, MLLT1, ZNF251, RASA4, ZNRF3, BBS1, ZNF324, KCTD16, CA14, FDXR, MIB2, RP11-435I10.4, DENND6B, PRKD2, FAM222B, KIRREL3, IRGQ, RP1-89D4.1, TULP4, TRAF7,
NOL9, PIDD1, TMEM187, GIGYF1, HMGCL, TM9SF4, ABHD1, CYFIP2, TOB2, CTD-3074O7.11, FAR2, CHTF8, SLC26A4, TNFAIP1, TRIM55, TMPPE, CLUH, ISCU, UHMK1, CCNK, SLC24A4, UNC5CL, CAPN15, BLOC1S3, CFAP43,
SRA1, RBMS2, DNAH1, FPGT-TNNI3K, CDKN1A, SAMD4B, SETD1B, FBXL18, TMEM63B, NME1-NME2, TRIM73, CTD-2583A14.11, CNTF, MGAM, GCLM, ARHGAP1, HGS, GIT1, FBRSL1, FCGBP, TMEM140, GPC1, ZDHHC24, GFRA1, TRAPPC6A,
EDA2R, RNF39, CCDC92, MGRN1, SF3A2, FOXJ3, MTND2P28, TRIM74, ZNF490, ZNF316, TMEM208, SBF1, ADAT3, SIPA1L3, FRMD8, PHRF1, MEF2B, ZNFX1, PLA2G4C, IQCN, BCL9L, HPS1, SSH1, PANX2, BEND3P3,
CDK11B, LRRC37A3, ALOX12, RP11-309L24.4, NOA1, SMG7, SART1, PRRT3, ZMAT3, OSGIN1, EMC3-AS1, NOL6, RAB11FIP5, SRXN1, C1QTNF4, GPR179, PSPN, MAP2, PLAGL2, CSNK1E, MDM2, MAPK8IP3, XPC, MEGF8, RIMOC1

Down-regulated or lower (250):
GTPBP8, HMGB3, LDHAP4, CD24, COQ2, TSEN15, RP11-73M18.2, ARSI, HSD17B11, CDC45, ABRACL, TUBB3, LTB, FAIM, PTHLH, HAS3, KLF2, DCBLD1, RBMX, PHTF1, VCAM1, ERO1B, PC, HDAC8, UBB,
RP11-673C5.1, ACAT2, SNX14, MLLT11, FKBP5, TDO2, PKDCC, GRB14, H2BC18, XPOT, ADAMTS14, BBS9, TUBA1A, LIMD2, STARD4, SCFD1, H3C12, FERMT2, GLYCTK, RING1, ZDHHC6, TIMCC, PADI3, PSAT1, TDP1,
SLC27A3, CDK2AP1, MRPS6, PGM2L1, CYB5B, ULK2, SLC18B1, VAV1, RAB15, SLC22A3, ARHGAP19, UBE2E1, ADM2, PIK3R5, PHKA1, PPL, MCUB, ADSL, CCDC126, PDGFC, HORMAD1, H3C13, YTHDC2, KRT80, MYB,
RP11-466H18.1, INSIG1, ACOX2, ARHGAP18, SNHG33, NAGK, MORF4L2, TNS2, C2CD5, SF3B3, GPR37, SMC4, H2AC18, HACL1, CD58, IVNS1ABP, SEMA3A, AKR1C3, PWWP2A, NT5C2, RDH11, ROBO3, TRMT2B, SULT2B1, ACTR6,
PIGB, RNF182, AKAP5, ATOH8, HMGB1, FBXO27, STAG3L4, TIAM1, HNRNPD, H2BC4, TSPAN15, PFDN4, PTX3, ISOC1, HNRNPDL, VWA1, RAD51AP1, H3C2, TCIM, XBP1, TNS4, SRSF7, SLC35G1, RGPD6, ATF5,
CRYZ, STAT6, ARSK, ARMCX5, TMED1, FUBP1, FKRP, MBOAT2, CKLF, ADAM19, H2AC20, ABCC4, HAUS1, CA2, SPC25, FAM107B, SCN9A, TPD52L1, ADD3, MED8, H4C4, RCOR2, IDH1, GASK1B, SLC6A9,
ADORA1, VWA8, TCEA1, PIK3R6, CHMP2B, LMTK3, LPAR1, NEUROD1, RP11-298I3.5, BBS2, ST3GAL5, NDC1, HEATR3, USP18, COMMD8, TUBE1, IL18, HLTF, DARS2, BMP5, TM4SF18, BZW2, OAS1, SOX2, RGS2,
MRPL54, HBP1, RASSF10, MARCKS, H2BP2, PTGES, CHKA, CCDC171, RP5-1028K7.3, PLEKHA5, AKR1C2, PBK, AGL, CDKN2C, ATF4, GPRIN2, INPP5J, SMARCA1, VWA5A, TSC22D3, JDP2, MT1X, CFAP418, PLA2G4A, FOXA2,
ZWILCH, TMEM18, ZNF467, KIF12, PTPN2, RBMXL1, G2E3, SEMA6C, H4C5, OBSCN, INTS8, CEMIP2, CHAC1, H4C8, IQCB1, RP3-382I10.7, CCDC91, HEXIM1, NIPSNAP2, H2AC13, RASGRP2, TRIB2, PTS, MARCKSL1, TUBB2B,
MBOAT1, ZNF326, NT5C, LYPD1, DAPK1, IKBKE, CLDN2, ZNF511, GTF2IP4, HMGCR, PDGFB, DBF4, ZCCHC10, POLE2, ZDHHC17, NFU1, GFPT2, RHPN2, EPHA3, RPF1, EHBP1, KCNN4, CCDC68, TRIB3, TRMT11
